Organism: Mus musculus
Source: Enrichr library Disease Perturbations from GEO
Set type: genes differentially expressed in disease samples or models against controls
Resource: http://www.ncbi.nlm.nih.gov/geo/

Up-regulated or higher (230):
Aars1, Actn2, Agpat3, Aldoa, Ankrd1, Ankrd2, Anp32b, Asns, Atf4, Atf5, Atp2a1, Atp5mc1, Bglap2, Bin1, Btf3, C1qbp, Ca3, Ccl8, Cd99, Cdc34, Cdsn, Cebpb, Chac1, Chchd10, Cited2,
Cnbp, Cox4i1, Cox6a2, Cox8a, Creld1, Csrp3, Cyb5r1, Dcn, Ddit3, Ddx39b, Derl1, Dhrs7, Eef1a1, Eef1b2, Eef1g, Eef2, Ei24, Eif2s2, Eif3c, Eif3d, Eif3f, Eif4a1, Eif4ebp1, Eif5a, Ephx1,
Eprs1, Erdr1x, Ero1a, Fau, Fgf21, Fhl1, Fth1, Gapdh, Gars1, Gas5, Gdf15, Ghitm, Gm10268, Gm10269, Gm10335, Gm10709, Gm12191, Gm12508, GM19558, Gm4076, Gm5805, Gm6402, Gm6756, Gm8096, Gm8225,
Gpt2, H19, H1f0, Hax1, Herpud1, Hspa5, Hspa8, Hspa9, Hspb1, Hspb8, Hspd1, Hspe1, Hsph1, Iars1, Igf2, Igfbp5, Krtcap2, Laptm4a, Lmod2, LOC100044627, LOC100503055, LOC630855, Fez1, Map1lc3a, Mat2a,
Micu1, Midn, Mif, Mknk2, Mt2, Psap, Mthfd2, Myh2, Myh7, Myh8, Myl1, Myod1, Myog, Naca, Nars1, Nfe2l1, Npm1, Nrap, Nupr1, Pabpc4, Pck2, Phb2, Phf10, Phgdh, Plk2,
Prkaca, Prmt1, Psat1, Psph, Lars1, Pvalb, Pmp22, Rack1, Raly, Rnaset2a, Rpl10, Rpl10a, Rpl11, Rpl12, Rpl13, Rpl13a, Rpl14, Rpl14-ps1, Rpl17-ps10, Rpl17-ps9, Rpl18, Rpl19, Rpl21, Rpl22, Rpl23,
Rpl23a, Rpl24, Rpl26, Rpl27a, Rpl28, Rpl3, Rpl31-ps12, Rpl31-ps17, Rpl34, Rpl35, Rpl35a, Rpl36, Rpl36a, Rpl37a, Rpl37rt, Rpl38, Rpl4, Rpl41, Rpl5, Rpl6, Rpl7a, Rpl8, Rpl9, Rplp0, Rplp1,
Rplp2, Rps10, Rps11, Rps12, Rps14, Rps15, Rps15a, Rps16-ps2, Rps17, Rps18, Rps18-ps6, Rps2, Rps21, Rps23, Rps24, Rps25, Rps26, Rps27a, Rps27l, Rps27rt, Rps28, Rps29, Rps3, Rps3a1, Rps4x,
Rps5, Rps6-ps4, Rps7, Rps8, Rpsa, Sars1, Sat1, Serpinf1, Shmt2, Slc39a7, Slc3a2, Slc6a9, Slc7a5, Smpx, Sqstm1, Srm, Srsf5, Stbd1, Tars1, Tcl1b3, Tnks2, Tpt1, Trib3, Tspan3, Tuba1b,
Txnip, Uba52, Ugt1a10, Vdac3, Ybx3

Down-regulated or lower (370):
Aamdc, Ablim1, Acsl6, Acta2, Actb, Actc1, Actg1, Actg2, Actn3, Actr2, Adipor2, Adss1, Akr1a1, Akr1b8, Aldh3b1, Ank, Anxa1, Anxa11, Anxa2, Anxa5, Anxa6, Anxa8, Aopep, Ap3s1, Apeh,
Apobec2, Aqp5, Arhgdia, Arln, Arpc2, Atp13a3, Atp2a2, Atp6v1e1, Atp6v1f, Atxn10, B2m, B4galt1, Bag1, Baiap2l1, Basp1, BC094435, Bgn, Bhlhe40, Cald1, Calm1, Capg, Capn2, Capns1, Casq1, Casq2,
Cav3, Cavin4, Ccdc80, Ccn1, Ccn2, Ccn4, Ccnd3, Cd24a, Cd81, Cd9, Cdc42ep3, Cdh15, Cdk2ap1, Cdkn1a, Cdv3, Cfl1, Chrnb1, Ciao2b, Ckap4, Ckb, Ckm, Clic1, Cnn2, Cnn3, Col1a1,
Col1a2, Col4a1, Col4a2, Col5a1, Col5a2, Cox6b1, Coxfa4, Cpe, Crip1, Crip2, Crlf1, Csnk2b, Csrp2, Cst3, Cstb, Ctnna1, Ctrb1, Ctsd, Cyb5r3, Dbi, Ddah2, Ddb1, Deptor, Des, Dhcr24,
Dhcr7, Dstn, Dusp3, Dync1h1, Dynll1, Dynlrb1, Ebp, Ech1, Ecm1, Efemp2, Ehd4, Eif4a2, Emp3, Eno1b, Eno3, Ets2, F2r, Fbln5, Fbn1, Fbxw7, Fdps, Fgfrl1, Fig4, Flna, Flot1,
Flot2, Fn1, Fst, Fstl1, Fxyd6, Galk1, Gamt, Gdf5, Gm12481, Gm5526, Gm6788, Gm9790, Gnai2, Gpc1, Gpi1, Gpx1, Gpx3, Gpx4, Grn, Gsn, Gss, Gstp1, Gys1, H2bc13, H2bc4,
H3f5, Hes6, Hexa, Hmgcs1, Hmgn2-ps1, Hsbp1, Hsd11b1, Hsp90ab1, Hspb2, Dap, Idi1, Iffo1, Ifitm2, Igfbp4, Igfbp6, Igfbp7, Ilk, Inhba, Inhbb, Inppl1, Irx3, Iscu, Islr, Itga7, Itgb5,
Jund, Jup, Klf5, Lamp1, Ldha, Ldlr, Lgals1, Lgals3, Lox, Loxl1, Lpcat3, Lrp1, Lrp10, Ly6c1, Map7d1, Mapre3, Mast2, Mbnl1, Mdh1, Mef2c, Mfap5, Mfge8, Mgp, Mmp14, Msln,
Msmo1, Msn, Mtch1, Mxra8, Myadm, Myh3, Myh4, Myh9, Myl2, Myl4, Myl6, Myl9, Mylpf, Myo18a, Myo1c, Myoz2, Nckap1, Ncor2, Ndrg4, Ndufa1, Ndufa13, Ndufb2, Ndufb8, Ndufs2, Ndufv3,
Nedd8, Nek9, Nes, Niban2, Npc2, Nsdhl, Oaz1, Oaz1-ps, P2rx5, P3h4, Padi2, Palld, Pbxip1, Pcbp1, Pcolce, Pdgfrb, Pdlim2, Pdlim4, Pdlim7, Pdpn, Pea15a, Pfkm, Pfn1, Pgam1, Pgam2,
Phlda1, Phldb2, Pink1, Pkig, Pkm, Pla1a, Plaat3, Plekhg5, Plxnb2, Pmepa1, Pomp, Porcn, Postn, Ppia, Ppic, Prdx1, Preb, Prkar1a, Pkd1, Prnp, Psma2, Psmb3, Psmb5, Psmb7, Psmc2,
Psmc3, Psmc5, Psmd2, Psme4, Pstpip1, Ptgis, Ptgr1, Ptms, Rapsn, Rbm38, Rcn2, Reep5, Retreg1, Rhob, Rnase4, Rnh1, Rrm2, Ryr1, S100a10, S100a11, S100a13, S100a16, S100a4, S100a6, Scd2,
Sdc1, Sdc2, Spp1, Sh3bgr, Sh3bgrl3, Slc25a3, Slc44a2, Snap47, Snx17, Acat2, Sparc, Spry1, Sqle, Stk17b, Stk25, Stmp1, Suox, Susd6, Tagln, Tax1bp3, Tgfb1, Tgfb3, Tgfbr2, Thbs1, Timp1,
Timp2, Tle5, Tmbim1, Tmem119, Tmsb10, Tmsb4x, Tnc, Tnfrsf12a, Tnnc2, Tnni2, Tnnt1, Tnnt2, Tnnt3, Tomm6, Tpi1, Tpm1, Tpm4, Tpst2, Trio, Tsc22d1, Tspan17, Tspan9, Tspo, Ttn, Tuba1a,
Tuba4a, Tubb5, Tubb6, Txn1, Uap1l1, Ube2n, Unc5b, Uqcc2, Uqcr11, Vamp5, Vcl, Vim, Wasf2, Wfs1, Wls, Wnk1, Wnt10a, Wsb2, Xirp1, Zyx

Gene set: Nutritional deficiency, NEC C0267975 mouse GSE1776 sample 422
Study: GSE1776
